Gene list: LJP007 MCF7 24H-GSK-1059615-0.12
Species: Homo sapiens
Database: Enrichr library LINCS L1000 Chem Pert
Set type: genes differentially expressed after treatment with a drug or compound
Resource: https://clue.io/

Up-regulated or higher (55):
- MDFIC (MyoD family inhibitor domain containing)
- SLC38A1 (solute carrier family 38 member 1)
- MMRN1 (multimerin 1)
- MYO6 (myosin VI)
- AREG (amphiregulin)
- LY96 (lymphocyte antigen 96)
- ZFPM2 (zinc finger protein, FOG family member 2)
- CASP10 (caspase 10)
- GSTM3 (glutathione S-transferase mu 3)
- MYC (MYC proto-oncogene, bHLH transcription factor)
- CRISP3 (cysteine rich secretory protein 3)
- BNIP3L (BCL2 interacting protein 3 like)
- EGR1 (early growth response 1)
- GNB5 (G protein subunit beta 5)
- IFI16 (interferon gamma inducible protein 16)
- S100A7 (S100 calcium binding protein A7)
- ITGB5 (integrin subunit beta 5)
- ATP9A (ATPase phospholipid transporting 9A)
- RNASE1 (ribonuclease A family member 1, pancreatic)
- HOXB7 (homeobox B7)
- ABLIM1 (actin binding LIM protein 1)
- COLEC12 (collectin subfamily member 12)
- TXNIP (thioredoxin interacting protein)
- VCAN (versican)
- AQP3 (aquaporin 3 (Gill blood group))
- CLEC2B (C-type lectin domain family 2 member B)
- H1-2 (H1.2 linker histone, cluster member)
- ALCAM (activated leukocyte cell adhesion molecule)
- NMU (neuromedin U)
- PPIC (peptidylprolyl isomerase C)
- LXN (latexin)
- PDZK1IP1 (PDZK1 interacting protein 1)
- GAS1 (growth arrest specific 1)
- LCN2 (lipocalin 2)
- FHL2 (four and a half LIM domains 2)
- COL18A1 (collagen type XVIII alpha 1 chain)
- CTSK (cathepsin K)
- SMAD3 (SMAD family member 3)
- THBS1 (thrombospondin 1)
- SPINK2 (serine peptidase inhibitor Kazal type 2)
- ATMIN (ATM interactor)
- MXI1 (MAX interactor 1, dimerization protein)
- CSGALNACT1 (chondroitin sulfate N-acetylgalactosaminyltransferase 1)
- NR4A2 (nuclear receptor subfamily 4 group A member 2)
- IFITM1 (interferon induced transmembrane protein 1)
- HSD17B11 (hydroxysteroid 17-beta dehydrogenase 11)
- RBKS (ribokinase)
- TPBG (trophoblast glycoprotein)
- RPL31 (ribosomal protein L31)
- CFI (complement factor I)
- SELENOP (selenoprotein P)
- IFRD2 (interferon related developmental regulator 2)
- ERBB2 (erb-b2 receptor tyrosine kinase 2)
- RAI2 (retinoic acid induced 2)
- MMP7 (matrix metallopeptidase 7)

Down-regulated or lower (29):
ELF5, PEG10, EIF5, FABP5, FTH1, GPM6B, YWHAZ, VDAC1, HMGCS1, PLPP1, PTGDS, AKR1C1, PLPP3, TCF7L2, PTX3, GPX3, SRSF3, ACOT7, SLC35A3, COX7A1, HEY1, PRKCZ, ENPP2, AKR1C2, MAPKAPK3,
TSPYL5, TIMP3, DKK1, ENO1
